CPC020 HT29 6H-tizanidine hcl-10.0
Homo sapiens, Enrichr library LINCS L1000 Chem Pert

Set type: genes differentially expressed after treatment with a drug or compound
Resource: https://clue.io/

Up-regulated or higher (47):
ACAA2, APLNR, CAPRIN1, CEP68, CLU, CTSE, CXCR4, DDX31, DLD, DPF2, DTNA, ENSA, FOXM1, HAVCR1, HSPG2, HUS1, IFT74, IFT81, IMPG1, ITCH, KAZALD1, KCNK15, KCNN1, KERA, LHCGR,
MAP2K2, MEIS3P1, MIA2, MT1G, MTMR7, NBR1, NCR3, NR0B1, NR0B2, NRXN2, OPRPN, POU4F2, PRPF18, PSG3, PTPRC, SYNRG, TBC1D1, TBX10, TCP11L1, TERF1, TM4SF1, ZNF329

Down-regulated or lower (21):
- ATXN7L1 (ataxin 7 like 1)
- ADSL (adenylosuccinate lyase)
- DYNC2LI1 (dynein cytoplasmic 2 light intermediate chain 1)
- ARTN (artemin)
- BRCA1 (BRCA1 DNA repair associated)
- ARPP19 (cAMP regulated phosphoprotein 19)
- CACNB1 (calcium voltage-gated channel auxiliary subunit beta 1)
- ZNF91 (zinc finger protein 91)
- CCL18 (C-C motif chemokine ligand 18)
- CCL5 (C-C motif chemokine ligand 5)
- GABRA4 (gamma-aminobutyric acid type A receptor subunit alpha4)
- AQP1 (aquaporin 1 (Colton blood group))
- NMT1 (N-myristoyltransferase 1)
- CEACAM5 (CEA cell adhesion molecule 5)
- AMZ2 (archaelysin family metallopeptidase 2)
- ZNF862 (zinc finger protein 862)
- APOC4 (apolipoprotein C4)
- AKR1C1 (aldo-keto reductase family 1 member C1)
- CRB1 (crumbs cell polarity complex component 1)
- CASP3 (caspase 3)
- ARID4A (AT-rich interaction domain 4A)
